# BRD-A58924247_2-[(chloroacetyl)(4-methoxyphenyl)amino]-N-cyclohexyl-2-pyridin-3-ylacetamide_HT29_6.0_h_10.0_um

Organism: Homo sapiens
Source: Harmonizome dataset LINCS L1000 CMAP Signatures of Differentially Expressed Genes for Small Molecules
Set type: small molecule perturbation
Association: gene-small molecule associations by differential expression of gene following small molecule perturbation
Measurement: gene expression by L1000 assay

Increased expression (111):
1060P11.3, ABCC1, ACKR3, ADM, AGAP1, AKR1B10, AKR1C1, AKR1C2, ATF3, BAG3, BTG1, BTG3, CADM1, CCL20, CD163, CDKN1A, CHST1, CHST15, COL6A1, COL6A2, CTSL, CXCL2, CXCL5, CXCL8, DDIT3,
DDIT4, DEPP1, DNAJB1, DNAJB9, DSP, DUSP5, FADS1, FN1, FOSB, FOSL1, FST, FTH1, GLA, GNA15, GPM6B, HBEGF, HCAR3, HERPUD1, HLA-B, HMOX1, HSPA1A, HSPA6, HSPH1, IER5, IGL,
INSIG1, ISG20, ISLR, JMJD6, JUN, JUNB, KCNK1, KDM3A, KLF4, KLF9, KLHL21, KRT14, KRT17, KRT5, KRT6A, KRT6B, LAMC2, LOXL2, LYPD3, MAFF, MAFG, MAP1LC3B, MAP4K4, MMP1, MMP10,
MMP9, MT1F, MT1M, NDRG1, NT5E, NTRK2, PCSK5, PFKFB3, PIR, PLAU, PLPP3, PMP22, PPP1R15A, PTX3, S100A9, S100P, SAT1, SCD, SCUBE2, SEC63, SERPINB2, SFN, SLC2A3, SLC7A11, SNAI2,
SOCS2, SPAG9, SQSTM1, STC1, STC2, SULT1A1, THBD, UGDH, VEGFA, WSB1, ZFP36

Decreased expression (53):
RBM47, RPL36AL, RPS11, HOXA10, H2AZ1, CCNF, AP5M1, TGM2, RRS1, QPCT, MET, GSPT1, TFPI2, MRPL3, JADE2, ACTN1, H2BC5, AGTR1, RGS13, ABCC3, AURKA, PON2, TIMM9, ERBB2, BASP1,
RGS2, PLK1, POLE2, SMS, COA3, HOXA5, NR2F6, SUV39H1, PEG10, GRB14, SUCLG2, MYC, LAMB1, ZDHHC11, ARL6IP5, DUSP6, LPCAT1, CCNA2, MRPL17, FXYD2, CDH2, FEN1, TGFBR2, TFF1, TRIAP1,
CTSC, TLE1, CENPA
